# AA-89-HG56_1uM

Organism: Homo sapiens
Source: Harmonizome dataset NIBR DRUG-seq U2OS MoA Box Gene Expression Profiles
Set type: drug perturbation
Association: gene-drug perturbation associations by differential expression of gene following drug perturbation
Measurement: gene expression by RNA-seq

Dose=1uM, Fluperlapine, Dopamine D2 Antagonists;5-HT2A Antagonists targeting DRD2, HTR2A (Novartis, 49381)

Increased expression (7):
- GNG5 (G protein subunit gamma 5)
- MYL2 (myosin light chain 2)
- EIF3F (eukaryotic translation initiation factor 3 subunit F)
- TRMT112 (tRNA methyltransferase activator subunit 11-2)
- ALDH7A1 (aldehyde dehydrogenase 7 family member A1)
- RPS18 (ribosomal protein S18)
- CYP24A1 (cytochrome P450 family 24 subfamily A member 1)

Decreased expression (5):
- CDC42EP3 (CDC42 effector protein 3)
- TPST2 (tyrosylprotein sulfotransferase 2)
- SENP5 (SUMO specific peptidase 5)
- TTC17 (tetratricopeptide repeat domain 17)
- ARF4 (ARF GTPase 4)

Link: https://pubchem.ncbi.nlm.nih.gov/compound/49381
